Gene list: CRCGN015_MCF10A.TP53.M_24H:C09
Species: Homo sapiens
Database: Harmonizome dataset Carcinogenome Chemical Perturbation Carcinogenicity Signatures
Description: 15-delta-prostaglandin-j2 0.22 um perturbation at 24 h in MCF10A.TP53.M (Carcinogenome)
Set type: small molecule perturbation
Association: gene-small molecule perturbation associations by differential expression of gene following small molecule perturbation
Measurement: gene expression by L1000 assay

Increased expression (31):
- SPAG4 (sperm associated antigen 4)
- GPER1 (G protein-coupled estrogen receptor 1)
- TRIM13 (tripartite motif containing 13)
- SSBP2 (single stranded DNA binding protein 2)
- TXNRD1 (thioredoxin reductase 1)
- HMOX1 (heme oxygenase 1)
- PHKA1 (phosphorylase kinase regulatory subunit alpha 1)
- CDKN1B (cyclin dependent kinase inhibitor 1B)
- FAM50B (family with sequence similarity 50 member B)
- FAH (fumarylacetoacetate hydrolase)
- ECH1 (enoyl-CoA hydratase 1)
- IQCB1 (IQ motif containing B1)
- IL17B (interleukin 17B)
- BNIP1 (BCL2 interacting protein 1)
- RINT1 (RAD50 interactor 1)
- CHD1 (chromodomain helicase DNA binding protein 1)
- UGDH (UDP-glucose 6-dehydrogenase)
- SQSTM1 (sequestosome 1)
- EIF2B3 (eukaryotic translation initiation factor 2B subunit gamma)
- EIF3G (eukaryotic translation initiation factor 3 subunit G)
- YTHDF1 (YTH N6-methyladenosine RNA binding protein F1)
- HGD (homogentisate 1,2-dioxygenase)
- C1GALT1 (core 1 synthase, glycoprotein-N-acetylgalactosamine 3-beta-galactosyltransferase 1)
- FCHO1 (FCH and mu domain containing endocytic adaptor 1)
- LOC122526780 (uncharacterized LOC122526780)
- CTSL (cathepsin L)
- MAD1L1 (mitotic arrest deficient 1 like 1)
- BIRC3 (baculoviral IAP repeat containing 3)
- ARAF (A-Raf proto-oncogene, serine/threonine kinase)
- RABGGTB (Rab geranylgeranyltransferase subunit beta)
- GCLM (glutamate-cysteine ligase modifier subunit)

Decreased expression (35):
- UBE3C (ubiquitin protein ligase E3C)
- ITGAE (integrin subunit alpha E)
- IARS2 (isoleucyl-tRNA synthetase 2, mitochondrial)
- CRK (CRK proto-oncogene, adaptor protein)
- PFN1 (profilin 1)
- GNAS (GNAS complex locus)
- PPP2R5E (protein phosphatase 2 regulatory subunit B'epsilon)
- C1QBP (complement C1q binding protein)
- ANKRD10 (ankyrin repeat domain 10)
- RALGDS (ral guanine nucleotide dissociation stimulator)
- FUZ (fuzzy planar cell polarity protein)
- SGK1 (serum/glucocorticoid regulated kinase 1)
- RPN2 (ribophorin II)
- MXRA5 (matrix remodeling associated 5)
- COTL1 (coactosin like F-actin binding protein 1)
- GRWD1 (glutamate rich WD repeat containing 1)
- TMA7 (translation machinery associated 7 homolog)
- NCBP3 (nuclear cap binding subunit 3)
- TTBK2 (tau tubulin kinase 2)
- SLC12A6 (solute carrier family 12 member 6)
- FOXM1 (forkhead box M1)
- WDR26 (WD repeat domain 26)
- ZNF281 (zinc finger protein 281)
- NUAK1 (NUAK family kinase 1)
- UQCRQ (ubiquinol-cytochrome c reductase complex III subunit VII)
- EMC6 (ER membrane protein complex subunit 6)
- PABPC1 (poly(A) binding protein cytoplasmic 1)
- B4GALT2 (beta-1,4-galactosyltransferase 2)
- CCDC88C (coiled-coil and HOOK domain protein 88C)
- DCBLD2 (discoidin, CUB and LCCL domain containing 2)
- P2RX5 (purinergic receptor P2X 5)
- NPTX1 (neuronal pentraxin 1)
- LAG3 (lymphocyte activating 3)
- TIMM8B (translocase of inner mitochondrial membrane 8 homolog B)
- CES2 (carboxylesterase 2)
